Gene set: ZFP36L1
Species: Homo sapiens
Database: Harmonizome dataset LINCS L1000 CMAP CRISPR Knockout Consensus Signatures
Description: ZFP36 ring finger protein-like 1. This gene is a member of the TIS11 family of early response genes, which are induced by various agonists such as the phorbol ester TPA and the polypeptide mitogen EGF. This gene is well conserved across species and has a promoter that contains motifs seen in other early-response genes. The encoded protein contains a distinguishing putative zinc finger domain with a repeating cys-his motif. This putative nuclear transcription factor most likely functions in regulating the response to growth factors. Alternatively spliced transcript variants encoding different isoforms have been found for this gene. [provided by RefSeq, Sep 2011] (NCBI Entrez Gene Database, 677)
Link: https://ncbi.nlm.nih.gov/gene/677
Set type: gene perturbation
Association: gene-gene associations by differential expression of gene A following perturbation of gene B
Measurement: gene expression by L1000 assay

Increased expression (247):
MAGEA3, ADO, SPRED2, SLC20A1, HS2ST1, S100A8, LY6E, GOLGA8A, TXLNA, ANKRD10, LSM5, PLA2G2A, MRPS30, LIMCH1, LGALS3BP, TFPI, FN1, MMP12, KRT14, HOXC6, IFI6, NPY1R, CSGALNACT1, IFIT1, DYNLL1,
JMJD6, EGR2, SERPINF1, HSD17B2, LAMB1, KRT17, ISG15, TENT5A, S100A9, MBOAT7, ASPH, ANPEP, CP, NNMT, CEACAM5, SCRG1, CASP7, PARP12, PMP22, TM9SF3, TIMM22, HSPA1A, H2BC12, COL15A1, IFIT3,
AQP3, SLC38A1, CTSL, GNA11, C3, GSTM3, S100A10, NOTCH2NLA, IFI44L, ADM, CD74, SYNM, MGAT2, PDE4DIP, MX2, LCN2, TNFRSF10B, APOD, GLA, SFN, CCL19, AMIGO2, NEAT1, AGT, LUM,
SIK1, S100A4, ABCA8, CCN3, DUSP5, ASS1, TGFBR3, LAMP5, CXCL14, IL1RAP, PDGFD, FABP5, RGS16, PDE4B, UBE2S, SPATA20, CCL4, DNAJA3, TGFA, FADS3, GOLGA8H, KRT8, XPO7, TNFAIP6, AKR1C2,
TOX3, OGT, BTBD3, PFKFB3, CXCL8, CHIC2, GNAS, IMPA1, WIPF1, CKM, IFI44, RAMP1, TMEM70, GAS1, MAGEA12, DKK1, MT1M, RGS5, RSAD2, GNG11, TM4SF1, MTUS1, ABCB1, MIR22HG, RTN2,
AKAP8, ACAA2, KCTD9, SELENOF, NXT2, CCL8, NEFM, REEP1, SPINK1, PHACTR2, GCH1, MLLT11, FA2H, XAF1, MT1E, POSTN, AKR1C1, PLAAT3, TIMP1, BTG3, MX1, PCOLCE, LAMA2, CDC20, MARCKSL1,
TSEN34, PFKP, HMOX1, SNAI2, LYZ, FSTL1, TENM3, HSPB8, DMTF1, NID2, SKP2, AKR1C3, CEACAM6, PDLIM3, FGB, TGFBI, SPINK2, GSN, EPB41L3, CHN2, USP32P2, SCG5, MAGEA1, RCAN2, ATF3,
CD55, GAL, TCTA, ENTPD4, TMED5, GDI1, PLXDC1, PFN2, HMGN3, VAMP1, CEP170, GCNT3, PPIC, HOPX, HBD, A2M, C1QB, TIPARP, TNKS, SLIT2, TMEM126B, LRRC40, NR4A2, SCAF4, CCNF,
HBB, ADCY9, SLC35D1, EPS8, CXCL13, C2CD5, LRP8, STK39, CA2, GMFB, C1QA, GPX2, PDE4D, STARD13, PROM1, DNAJC12, NFATC1, ANXA5, JMJD1C, KRT19, S100A7, PLS1, MEN1, HACD2, ASNS,
S100P, SRPX, PIN1, ABHD3, RPP38, KBTBD11, MEIS1, PNMA1, CMAHP, MFAP5, SLC7A11, ATP10B, GAPDH, SLC2A6, PLK1, RABEP2, KRT18, APOB, FNDC3A, DUSP2, SPATS2L, NAV3

Decreased expression (226):
NEBL, S100A12, RNF167, AUTS2, FCN1, LTF, OLFM4, FIS1, CLC, PLBD1, EREG, ARG1, MNDA, ANXA3, MS4A3, MPO, DEFA4, AQP9, CSTA, CYBB, SERPINE2, CEACAM8, BPI, HLA-DQA1, CST7,
LTA4H, GPRC5A, TACSTD2, IGFBP4, MAOB, PRG2, ALDH2, HTRA1, BMP4, SLC5A6, LTBP1, ARHGAP29, ACP3, PEG3, SLC1A1, DLK1, CNN3, FAM107A, PEG10, TNFSF10, NPEPL1, ELANE, HSPB1, CSF2RB, MMP8,
NMRK1, ALB, CAMP, RHOB, STXBP2, ESR1, EPHX1, IRF6, MATN2, GPSM3, CD9, ERAP2, PADI2, SFRP4, TMT1A, SCNN1A, CETN2, NRN1, NCF4, C5AR1, NCF2, IDH2, CORO1A, DHRS3, FCER1A,
PI3, BPHL, SERPINA5, THEMIS2, RNASE6, HILPDA, CTSS, MGAM, ERBB4, GREB1, CYP4B1, DACH1, IL2RG, FOXC1, ZNF395, CLEC5A, ZNF274, BHLHE41, SORL1, IGFBP2, DAZAP2, RFNG, H1-0, LEFTY1, CDS1,
HMGA1, BAX, FST, FAIM, CLCA2, SCEL, RASGRP1, SHB, NTS, PITPNC1, DDR2, CPA3, AK4, PAK1, CLU, FABP7, ZFP36L1, RPA2, GCA, PGLYRP1, RNASE2, CYP4F3, PDZK1IP1, MAL, TMEM158,
DNMT3A, GPM6B, RETN, PER1, CRELD2, BBOX1, SLPI, RAD23B, RAB11FIP1, ANG, APOA2, CDH1, FPR1, ECI2, PADI4, LAPTM5, NUDT9, MSLN, BEX1, H2BC5, FOXG1, RGCC, GYPC, ZNF204P, KRCC1,
CST3, ADD3, CWH43, RAB25, ALDH5A1, SV2A, MMP10, RSL1D1, CD48, PPP1R3C, APOA1, ASCL1, EHF, TARP, ALOX5, PLCB3, CDK14, ADRB2, ALOX5AP, NPC2, CRIP1, METRN, MMP9, ARMCX2, BCL2A1,
BIRC3, FAM171A1, CDH3, GATM, PTGES, CAV1, KIF5C, ID4, TNFRSF11A, MDH2, PRTN3, PAH, SDC1, ALDH3B2, CNTN1, KLK8, APOC3, PDIA3, AZIN1, WWOX, PYCARD, TCN1, ELOVL2, PRPF4, EPHA1,
RNPS1, RNASE3, MNAT1, ZFP36L2, FGGY, MGP, ARMCX1, CLDN8, HERPUD1, HK1, KLK10, RNF187, HAL, PNRC1, PLA2G4A, ANO1, CSF3R, TRIP6, MFAP2, NME4, BCL11A, TUBA4A, DSG1, PBX1, TLR4,
PRKCQ
